Organism: Mus musculus
Source: Enrichr library HDSigDB Mouse 2021
Set type: gene signatures collected for Huntington's disease research
Resource: https://www.hdinhd.org/

Genes (490):
Abca5 Abhd4 Acta2 Adarb2 Adm Aebp2 Ahsa1 Ak1 Akap12 Aldh2 Aldh6a1 Alkbh5 Anapc11 Anapc16 Angptl4 Ankrd49 Anxa5 Aplnr Apod Apold1 Aqp1 Arfip2 Arhgef10 Arhgef3 Arid5b
Arrdc3 Ascl1 Atf4 Atp1b3 Axl B2m Baalc Bag3 Baiap2 Bcar3 Bcl6 Bgn Bin1 Bnip3 Bok Bri3 Bst2 Btg1 C1qa C1qb C1qc C3 C4b Cabp1 Calcoco2
Camk2n1 Cavin1 Cblb Cbr1 Ccdc117 Ccl2 Ccnd3 Cct3 Cct6a Cct8 Cd14 Cd164 Cd44 Cd74 Cd9 Cdk2ap2 Cdkn1a Cdkn1c Cdkn2c Cebpb Cebpd Cfl2 Cggbp1 Chga Chordc1
Chst15 Cks2 Cldn11 Cldn5 Clic4 Clu Cnp Cntnap3 Colgalt1 Commd2 Comt Cops9 Cox14 Cox17 Cpe Cript Cryab Csrp1 Cyb5r3 Cystm1 Cyth3 Dancr Ddit4 Dhrs3 Dll1
Dnaja1 Dnajb1 Dnajb4 Dtx3 Dusp1 Dym Dynll1 Edil3 Eef1a1 Eef1a2 Egln3 Eif1 Eif4ebp2 Eif5 Emp2 Enah Enho Enpp4 Ephx1 Erbin Ermn Etnk1 Evi2a Fam107a Fam107b
Fam171b Fam89b Fbxo2 Fdx1 Fkbp5 Flcn Flrt2 Fnip1 Fnip2 Fosl2 Foxn2 Foxp1 Fry G0s2 Gabrb2 Gadd45a Gadd45b Gadd45g Gan Gfap Gfod1 Gjb6 Glis3 Gmpr Golga3
Gpm6b Gpr22 Gpx1 Gramd1c Grin1 Gstp1 Gtf3c6 Hamp2 Hebp2 Heca Herpud1 Hes6 Hilpda Hivep3 Hmbox1 Hmgn5 Hnrnph1 Hp1bp3 Hpcal1 Hs3st3a1 Hs3st3b1 Hsf1 Hsp90aa1 Hsp90ab1 Hspa1a
Hspa1b Hspa2 Hspa8 Hspb1 Hspb8 Hspd1 Hspe1-rs1 Hsph1 Id3 Ifitm1 Ifitm2 Ifngr1 Ifrd1 Igf1r Igfbp5 Igfbp7 Il17rb Ints6 Invs Irf2bpl Irf7 Irs2 Itga10 Itgb4 Itgb8
Jade2 Jam2 Jmjd6 Josd2 Jtb Kansl1 Kcne4 Kcnj2 Kcnj6 Kcnq1ot1 Kdm3a Keap1 Khdrbs3 Klf15 Klf3 Klf6 Klf9 Kmt2e Knop1 Krt10 Ksr2 Ktn1 Laptm5 Larp7-ps Leprotl1
Lhpp Lman2l Lrmda Lrrc37 Lsm10 Lsm14a Maf Maf1 Mafg Mag Malat1 Manf Map1lc3b Map7 Marcksl1 Mbnl1 Mbnl2 Mbp Mcf2l Mcrip2 Med13l Meg3 Mgp Mid1ip1 Mien1
Mknk2 Mllt3 Mob2 Mob3b Mobp Mpst Mras Mrpl51 Mrps6 Mt3 Mtus1 Mybpc1 Myl9 N4bp2l2 Naa15 Ndrg1 Ndufb8 Neat1 Nfe2l2 Nfkbia Nfkbiz Nfyb Ninj1 Nipal3 Nmt1
Noa1 Nog Nqo1 Nsd3 Nudcd2 Nudt16l1 Nupr1 Nwd1 Ogt Otos Otud7b P2rx7 P4ha1 P4ha2 Pabpc1 Pafah1b2 Paip1 Paip2b Papola Papolb Parp9 Pcdhga10 Pcmtd1 Pcmtd2 Pdcd4
Pdgfa Pdk1 Pdk4 Pdlim2 Pdpk1 Phf10 Phgdh Phlda3 Pip4k2a Plekhb1 Plekhf1 Plin2 Pllp Plod2 Plp1 Pmpcb Pnpt1 Pnrc1 Pnrc2 Ppm1k Ppp1r14a Ppp1r15a Ppp1r1b Prcp Prelid3b
Prkx Ptges3 Ptma Ptms Ptp4a2 Ptprk Pwwp2a Qdpr Rab10 Rab30 Rab4a Rad23b Ramp1 Rapgef5 Rasd1 Rb1 Rbbp5 Rbm19 Rc3h1 Rdh14 Rgcc Rhob Rhobtb3 Rhog Rhot1
Rida Rims3 Rin2 Rmnd5a Rnase1 Rnf130 Rnf19a Rnf217 Rom1 Rpl10-ps3 Rpl18 Rpl18a Rpl36 Rpl6 Rplp0 Rplp1rt Rps15 Rps16 Rps19 Rps19bp1 Rps2 Rps27l Rps28 Rps3 Rps5
Rsbn1l S100a11 S100a6 Samhd1 Sar1a Sdhaf2 Selenom Selenow Serf2 Serinc5 Serp1 Serpinb9h Serpinh1 Sft2d2 Sgk1 Sh3bgrl3 Siral2 Skil Slc14a1 Slc25a37 Slc25a39 Slc2a1 Slc38a2 Slc39a11 Slc44a1
Slc44a3 Slc5a3 Slc7a2 Slco2b1 Slco3a1 Smad6 Smtn Snhg7 Snx3 Snx9 Socs3 Sort1 Sox4 Spacdr Spag1 Sparc Spp1 Sptssa Sqstm1 Srcin1 Srgap2 Srgn Srp14 Srp9 Srsf3
Srsf7 Ssb Ssr1 St13 Stard3 Stip1 Sugt1 Synpo2 Sytl4 Taf3 Tbl1xr1 Tcap Tceal9 Tcp1 Tespa1 Tgm2 Tial1 Tiam1 Tkt Tmbim6 Tmem176a Tmem176b Tmem59 Tnfrsf12a Tnfrsf1a
Tob1 Tox4 Tpd52l1 Tpi1 Tpm2 Tpt1 Trir Tsc22d1 Tsc22d3 Tspan31 Tspo Tsr3 Ttll7 Txnip Tyrobp Uba1 Uba6 Ubb Ubc Ube4a Ugcg Uqcr11 Usf2 Vegfa Vim
Vkorc1 Vmp1 Vsig4 Vsir Wdr45 Ybx3 Ypel3 Ypel5 Zbtb16 Zbtb20 Zbtb38 Zfp36 Zfr Zfx Zic4

Gene set: Genes Up-Regulated In Human HD Astrocytes Vs Control Astrocytes PMID32070434
Study: PMID:32070434
